STO-609
Homo sapiens, Enrichr library LINCS L1000 Chem Pert Consensus Sigs

Set type: genes differentially expressed after treatment with a drug or compound
Resource: https://maayanlab.cloud/sigcom-lincs/#/Download

Up-regulated or higher (243):
TREM1 SPRR1A RRS1 THBS4 PRUNE2 HOMER3 AMOTL2 ARMCX1 TNFAIP2 PPP2R5E LSP1 PROM1 PCP4 LPCAT1 S100A7 SAP18 GATAD2A ACKR3 TOR1A ACTC1 EREG FXN AIF1 MT1X COG2
TNFAIP3 PLAA ARHGEF9 MGLL RCN1 AMMECR1 POLE3 DACH1 IVL RIPK2 FLT3 ALDH2 FOSB GFPT2 ACTG2 QTRT1 ZNF264 ADGRA3 CLDN10 RPS4Y1 TFCP2L1 FBN2 SLC43A3 MCOLN1 NFATC3
LPP FUS HNRNPL HERC5 SSBP2 TUBB4B TSC22D2 BLNK KIAA0753 DEFB1 LPL CYB561 S100A2 CELF2 UFM1 ZEB2 RNASE2 PLBD1 FBXW12 RPIA AHSP UPP1 HTRA1 ENO3 CHST3
PDLIM7 CXCL5 ZBTB20 ZNF185 RPL36 OLFM1 CXCL3 OGFOD1 RAD23B CST6 IFITM2 KLF7 CASP2 KLK11 DNMBP BMP6 MN1 UBE2G2 ALOX5AP STEAP3 ABCC5 PRR7 SPINK2 ARHGDIB FMO2
IL36G HAUS2 BSPRY COPS7A LCN2 KANK1 METRN EPB41L4B KRT1 MT1H SRPX2 TRIM16 ITGB2 RCBTB2 CD84 ISCA1 HSPA2 CALB1 TAOK1 EIF5A KLHL21 ECPAS PLTP BCL3 DES
NPIPB3 NR1D2 ZBTB43 PVALB SLC4A1 CSRP1 AHNAK2 KDM5D FNBP1 RRP12 COL18A1 FLNC THBD RRBP1 IL1B HCLS1 IFI6 FOXO1 ZNF432 SPRR2B ZNF136 TMEM47 CXCL8 SNRPF CTSG
CCND1 LSM5 DSE ADCY7 HSPB8 SLC39A8 RELB HELLS BRD4 F3 EIF2S3 ZIC1 KLK10 ZYX POLR2I S100A8 SPINK5 SPRR1B KRT6A G0S2 SPART ZNF329 TRAPPC3 PRMT1 MUC4
PKP1 TSPYL5 RNF167 RNASE3 HOPX EPHX3 EXPH5 SORBS3 MCAM CST7 ALDH3A1 TGFB2 S100A9 SEMA4C DAPK3 KRT23 PLAC8 CHL1 MCM4 NVL S100A12 CSTA LY6D HNRNPA0 DDX60
U2AF1 HSD11B1 ANXA1 MPO NCKAP1L RBP1 PLN NUTF2 PRPF4 SERPINB2 BNC2 DEFB4A SPRR3 BPIFA1 DAAM1 NFAT5 NIP7 AQP9 MFSD12 IL1RN LAMP5 AZU1 DLK1 TUBB2A EPHB2
RHCG FBXO11 IFITM1 SPOCK1 IKZF1 CXCL1 CRYAB MLC1 IFITM3 LEFTY1 IDH2 CTBP1 CALCA PPP1R15A CYBB ALDH1A3 ANXA6 NOP16

Down-regulated or lower (245):
AAMDC, ABAT, ABCB1, ABCC4, ABHD3, ACE2, ADAMDEC1, ADCY1, ADD3, ADIRF, AGTR1, AKR1C1, AKR1C2, AKR1C3, ALB, ALDOB, ALDOC, ALOX5, AMDHD2, ANG, ANGPT2, ANPEP, APOA1, APOB, APOC3,
APOH, ARG2, ARNT2, ARPC5, ASL, ATP9A, AZGP1, BAD, BEX3, C2CD5, CA2, CAPZA2, CAST, CBX1, CCN2, CCNG2, CD164, CD40, CD55, CDK19, CEACAM1, CEMIP, CHI3L1, CHN1, CHN2,
CLDND1, CLGN, CLIC5, CLNS1A, CNPY2, COL5A2, CORO1C, CPB1, CST1, CTSK, CTSZ, CXADR, CXCL11, CYBRD1, CYFIP2, DAD1, DCTN3, DGKA, DHCR7, DHRS1, DSP, DTX4, DYNLT1, E2F2, ECI2,
ENPP2, EPCAM, EPS8, ETFA, ETNK1, FABP1, FAM114A1, FDFT1, FGB, FGFR3, FGG, FIS1, FMO5, FOLR1, FOXG1, FXYD3, G3BP1, GAB2, GALNT3, GCH1, GJA1, GLRX, GNAS, GREM1, GRIA2,
GSTA1, HAT1, HLA-DOB, HLA-DPA1, HLA-DQB1, HMGCS2, HOXB2, HOXB6, HPCAL1, HPGD, HSD17B2, HSPA4, HSPA6, HTRA2, ID1, IDI1, IL17RB, ISG20, IVNS1ABP, KCNJ2, KLK5, KRT18, KRT19, KRT7, KRT8,
LEF1, LGALS2, LGALS4, LGR4, LIMS1, LMBRD1, LRP2, LRRC1, LUM, MAGEA1, MAGEA12, MAGEA3, MAGEA6, MAGED1, MAGED2, MAMLD1, MANSC1, MED28, MEN1, MEP1A, MGST2, MME, MMP1, MMP11, MSLN,
MTUS1, MYO6, MYRF, NDUFAF3, NEDD9, NEK7, NELL2, NEU1, NHERF1, NPRL2, NPY1R, NR5A2, NRGN, NSMCE4A, ORMDL2, PAK1, PBK, PBX1, PCK1, PCNA, PDGFC, PDGFRA, PDZK1, PEG10, PERP,
PGF, PLAT, PLPPR1, PON3, POSTN, PPP1R16B, PSMA2, RAB1A, RAB33A, RAB4A, RNF128, RPA3, SAR1B, SCGB1D2, SCGB2A1, SCGB2A2, SELENOT, SEMA5A, SERPINA1, SERPINA3, SERPINA5, SERPINA6, SERPINI1, SFRP1, SGCE,
SGK1, SHTN1, SI, SLC17A5, SLC1A1, SLC26A3, SLC2A3, SLC38A2, SLC39A14, SLK, SLPI, SNAP23, SNRPB, SNX10, SPINK1, SPINK4, STAP1, STX1A, STXBP6, TBX3, TFF1, TFRC, TGFBR3, TIMP3, TM4SF1,
TM4SF20, TM4SF4, TM9SF2, TMED10, TMEM135, TMEM14A, TMEM230, TMEM50B, TMSB15A, TMT1A, TNNT1, TOB1, TPD52L1, TRIB3, TSPAN13, UBE2B, UGT2B28, VEGFA, VPS72, ZFP36L2
